Gene list: BRD-K37687095_AZD-8330_HEPG2_24_h_3.33_um
Species: Homo sapiens
Database: Harmonizome dataset LINCS L1000 CMAP Signatures of Differentially Expressed Genes for Small Molecules
Set type: small molecule perturbation
Association: gene-small molecule associations by differential expression of gene following small molecule perturbation
Measurement: gene expression by L1000 assay

Increased expression (87):
- CCNG1 (cyclin G1)
- KNG1 (kininogen 1)
- S100A8 (S100 calcium binding protein A8)
- ANXA9 (annexin A9)
- CPS1 (carbamoyl-phosphate synthase 1)
- CXCL12 (C-X-C motif chemokine ligand 12)
- MSMO1 (methylsterol monooxygenase 1)
- HSDL2 (hydroxysteroid dehydrogenase like 2)
- FADS1 (fatty acid desaturase 1)
- ACAA1 (acetyl-CoA acyltransferase 1)
- MME (membrane metalloendopeptidase)
- HMGCS1 (3-hydroxy-3-methylglutaryl-CoA synthase 1)
- MTSS1 (MTSS I-BAR domain containing 1)
- FGG (fibrinogen gamma chain)
- HMGCS2 (3-hydroxy-3-methylglutaryl-CoA synthase 2)
- SERPINA1 (serpin family A member 1)
- QDPR (quinoid dihydropteridine reductase)
- PDZK1IP1 (PDZK1 interacting protein 1)
- SESN1 (sestrin 1)
- KIF2C (kinesin family member 2C)
- SELENOP (selenoprotein P)
- DEFB1 (defensin beta 1)
- MAP7 (microtubule associated protein 7)
- GAB2 (GRB2 associated binding protein 2)
- LY75 (lymphocyte antigen 75)
- CCNG2 (cyclin G2)
- SFTPA2 (surfactant protein A2)
- MAF (MAF bZIP transcription factor)
- APOE (apolipoprotein E)
- ACP3 (acid phosphatase 3)
- BLNK (B cell linker)
- 1060P11.3
- SEMA5A (semaphorin 5A)
- CHI3L2 (chitinase 3 like 2)
- TSKU (tsukushi, small leucine rich proteoglycan)
- HP (haptoglobin)
- CEBPA (CCAAT enhancer binding protein alpha)
- EBP (EBP cholestenol delta-isomerase)
- C1orf115 (chromosome 1 open reading frame 115)
- NDFIP1 (Nedd4 family interacting protein 1)
- ZIC1 (Zic family zinc finger 1)
- AKR1C3 (aldo-keto reductase family 1 member C3)
- HMOX1 (heme oxygenase 1)
- GM2A (ganglioside GM2 activator)
- SEL1L3 (SEL1L family member 3)
- GDPD5 (glycerophosphodiester phosphodiesterase domain containing 5)
- HDAC6 (histone deacetylase 6)
- FOXO4 (forkhead box O4)
- SCD (stearoyl-CoA desaturase)
- ACSF2 (acyl-CoA synthetase family member 2)
- C5 (complement C5)
- AMACR (alpha-methylacyl-CoA racemase)
- PBX3 (PBX homeobox 3)
- ADD3 (adducin 3)
- CAT (catalase)
- SLC7A7 (solute carrier family 7 member 7)
- TNS3 (tensin 3)
- DAG1 (dystroglycan 1)
- UCP2 (uncoupling protein 2)
- AKR1C1 (aldo-keto reductase family 1 member C1)
- SC5D (sterol-C5-desaturase)
- FAM117A (family with sequence similarity 117 member A)
- KCNJ16 (potassium inwardly rectifying channel subfamily J member 16)
- CES1 (carboxylesterase 1)
- BLVRB (biliverdin reductase B)
- NEFH (neurofilament heavy chain)
- QPRT (quinolinate phosphoribosyltransferase)
- SORD (sorbitol dehydrogenase)
- GATM (glycine amidinotransferase)
- AGT (angiotensinogen)
- PDGFC (platelet derived growth factor C)
- LSS (lanosterol synthase)
- ACSL1 (acyl-CoA synthetase long chain family member 1)
- PLPP3 (phospholipid phosphatase 3)
- MINDY1 (MINDY lysine 48 deubiquitinase 1)
- PRKAR2B (protein kinase cAMP-dependent type II regulatory subunit beta)
- PDCD4 (programmed cell death 4)
- DHCR7 (7-dehydrocholesterol reductase)
- EPHX1 (epoxide hydrolase 1)
- PSMB8 (proteasome 20S subunit beta 8)
- DBI (diazepam binding inhibitor, acyl-CoA binding protein)
- AKR1C2 (aldo-keto reductase family 1 member C2)
- SLC4A4 (solute carrier family 4 member 4)
- NMRK1 (nicotinamide riboside kinase 1)
- SPINK1 (serine peptidase inhibitor Kazal type 1)
- ALDOC (aldolase, fructose-bisphosphate C)
- IFI30 (IFI30 lysosomal thiol reductase)

Decreased expression (97):
- ADAM9 (ADAM metallopeptidase domain 9)
- AEBP1 (AE binding protein 1)
- AGO2 (argonaute RISC catalytic component 2)
- AKAP12 (A-kinase anchoring protein 12)
- ANO1 (anoctamin 1)
- ASPN (asporin)
- BOP1 (BOP1 ribosomal biogenesis factor)
- C1QBP (complement C1q binding protein)
- CCN1 (cellular communication network factor 1)
- CCN2 (cellular communication network factor 2)
- CD55 (CD55 molecule (Cromer blood group))
- CDC42 (cell division cycle 42)
- CEMIP2 (cell migration inducing hyaluronidase 2)
- CILP (cartilage intermediate layer protein)
- COL10A1 (collagen type X alpha 1 chain)
- COL11A1 (collagen type XI alpha 1 chain)
- COL1A1 (collagen type I alpha 1 chain)
- COL3A1 (collagen type III alpha 1 chain)
- CXCL10 (C-X-C motif chemokine ligand 10)
- CXCL11 (C-X-C motif chemokine ligand 11)
- DDX21 (DExD-box helicase 21)
- DUSP6 (dual specificity phosphatase 6)
- EBNA1BP2 (EBNA1 binding protein 2)
- EGR3 (early growth response 3)
- EIF3M (eukaryotic translation initiation factor 3 subunit M)
- EIF5A (eukaryotic translation initiation factor 5A)
- ENC1 (ectodermal-neural cortex 1)
- ENO1 (enolase 1)
- EPB41L2 (erythrocyte membrane protein band 4.1 like 2)
- EPHA2 (EPH receptor A2)
- F2RL1 (F2R like trypsin receptor 1)
- FAP (fibroblast activation protein alpha)
- FAT1 (FAT atypical cadherin 1)
- FHL2 (four and a half LIM domains 2)
- FOSL1 (FOS like 1, AP-1 transcription factor subunit)
- GEM (GTP binding protein overexpressed in skeletal muscle)
- GLRX (glutaredoxin)
- GREM1 (gremlin 1, DAN family BMP antagonist)
- GSPT1 (G1 to S phase transition 1)
- HAPLN1 (hyaluronan and proteoglycan link protein 1)
- HMGA1 (high mobility group AT-hook 1)
- HSPH1 (heat shock protein family H (Hsp110) member 1)
- ICAM1 (intercellular adhesion molecule 1)
- IER3 (immediate early response 3)
- INPP1 (inositol polyphosphate-1-phosphatase)
- ITGB5 (integrin subunit beta 5)
- KRT18 (keratin 18)
- KRT8 (keratin 8)
- LAMP5 (lysosome associated membrane protein 5)
- LIF (LIF interleukin 6 family cytokine)
- MAFF (MAF bZIP transcription factor F)
- MAK16 (MAK16 homolog)
- MAP2K3 (mitogen-activated protein kinase kinase 3)
- MMP9 (matrix metallopeptidase 9)
- MYC (MYC proto-oncogene, bHLH transcription factor)
- NME1 (NME/NM23 nucleoside diphosphate kinase 1)
- NT5E (5'-nucleotidase ecto)
- PDLIM3 (PDZ and LIM domain 3)
- PELO (pelota mRNA surveillance and ribosome rescue factor)
- PFKP (phosphofructokinase, platelet)
- PGK1 (phosphoglycerate kinase 1)
- PHLDA1 (pleckstrin homology like domain family A member 1)
- PHLDA2 (pleckstrin homology like domain family A member 2)
- PMP22 (peripheral myelin protein 22)
- PNO1 (partner of NOB1 homolog)
- PNP (purine nucleoside phosphorylase)
- PRG2 (proteoglycan 2, pro eosinophil major basic protein)
- PTP4A3 (protein tyrosine phosphatase 4A3)
- RGS4 (regulator of G protein signaling 4)
- RRP15 (ribosomal RNA processing 15 homolog)
- RRS1 (regulator of ribosome synthesis 1)
- SACS (sacsin molecular chaperone)
- SEH1L (SEH1 like nucleoporin)
- SERPINE1 (serpin family E member 1)
- SFRP4 (secreted frizzled related protein 4)
- SLC12A2 (solute carrier family 12 member 2)
- SLC16A3 (solute carrier family 16 member 3)
- SLC38A1 (solute carrier family 38 member 1)
- SLC52A2 (solute carrier family 52 member 2)
- SLC7A1 (solute carrier family 7 member 1)
- SNRPE (small nuclear ribonucleoprotein polypeptide E)
- SOX4 (SRY-box transcription factor 4)
- SPRY1 (sprouty RTK signaling antagonist 1)
- SPRY2 (sprouty RTK signaling antagonist 2)
- SRM (spermidine synthase)
- SYNCRIP (synaptotagmin binding cytoplasmic RNA interacting protein)
- TFRC (transferrin receptor)
- THBS1 (thrombospondin 1)
- THBS2 (thrombospondin 2)
- TIMP1 (TIMP metallopeptidase inhibitor 1)
- TM4SF1 (transmembrane 4 L six family member 1)
- TNFRSF12A (TNF receptor superfamily member 12A)
- TPBG (trophoblast glycoprotein)
- TXN (thioredoxin)
- UBE2S (ubiquitin conjugating enzyme E2 S)
- VCAN (versican)
- ZEB1 (zinc finger E-box binding homeobox 1)
